# GATA1 TRUNCATED EXPRESSION  GATA1DELTANEODELTAHS MUTANT MOUSE GSE2433 CREEDSID GENE 2658 DOWN

Organism: Mus musculus (genes given as human orthologs)
Source: ChEA3 benchmark signatures
Content: genes that go down after a single transcription factor is knocked out, knocked down or overexpressed (GEO study)

Genes (316):
ABHD16A, ABRACL, ACADM, ACKR1, ACSL5, ACTG1, ACTN1, ACTN4, ACTR3, ADCY6, AFP, ALB, ALOX12, AMD1, ANO6, ANXA5, AP2M1, AP2S1, APOE, APOLD1, ARHGAP18, ARHGEF7, ARPC4, ARPC5, ARRB2,
ASAP1, ATOSB, ATP5MC3, ATP5PB, ATP6V0C, ATP6V0E1, ATP8A1, B2M, BASP1, CALD1, CALR, CAP1, CAPN2, CAPNS1, CASP4, CAVIN2, CCND2, CD151, CD44, CD5L, CD9, CDKN2D, CFL1, CHST12, CKB,
CLEC1B, CLIC4, CLU, CMAS, CNN2, CNST, COA5, COL18A1, CORO1A, COTL1, COX6A1, CPEB4, CTSB, CTSD, CTSS, CTSZ, CYB5A, DAAM1, DAD1, DAP, DEPDC1B, DERL1, DHCR24, DMAC1, DNAJB11,
DNAJB4, DOK2, DSTN, DUSP1, DUSP3, EBP, EDEM1, EHD3, EHD4, EMD, EPOR, ESAM, ESD, ETFB, F13A1, F2RL2, F2RL3, F5, F8A1, FABP5, FERMT3, FHOD1, FKBP1A, FLI1, FLNA,
FLOT1, FOS, FTH1, FXYD5, FYB1, GABARAP, GADD45G, GALNT2, GAS2L1, GATA1, GCLM, GGA2, GHITM, GLTP, GNAZ, GNG11, GP1BA, GP1BB, GP5, GP9, GPNMB, GPX4, GRAMD1C, GSN, GSTT1,
GUCY1B1, GYPC, H1-2, H19, H2BC4, HACD1, HACD4, HEXA, HMGCS1, HPS4, HSP90B1, HSPA5, IDI1, IFITM3, IL5, ILK, INAFM2, INPP5A, IPO11, IRAG1, ISCA1, ISG20, ITGA2B, ITGA6, ITGB2,
ITGB3, JPT1, KCNK6, KLF2, KLF7, LAMP2, LDHA, LGALS3, LGALS9, LGALSL, LIMS1, LMNA, LPCAT3, LYN, MALAT1, MANF, MAPK6, MAX, ME1, MKRN1, MMRN1, MPEG1, MPP1, MRPL20, MRTFA,
MSRB1, MTMR14, MYL12A, MYL6, MYL9, MYLK, NCKAP1, NDUFA3, NDUFA6, NFE2, NLK, NOMO1, NPTN, NSF, NUDT3, OSTM1, P2RX1, P2RY1, P4HB, PARVB, PDCD10, PDCL3, PDE5A, PDGFB, PDIA6,
PDLIM1, PDLIM7, PFN1, PLAAT3, PLEK, PLEKHO2, PLS1, PNP, PPBP, PPIB, PPIF, PPP1CA, PRKAB1, PROS1, PRR13, PRRT4, PSAP, PTGIR, PTGS1, PTTG1IP, PXDC1, RAB11A, RABGAP1L, RAC1, RASA3,
RASGRP2, RBFA, RBPMS2, REXO2, RGS10, RGS18, RIDA, RNASEK, RNF11, RNF19B, RNH1, RO60, RSU1, RTN3, S100A10, S100A11, SCAMP2, SCARB1, SEC61G, SELENOP, SELP, SEPTIN9, SERF2, SERINC1, SERPINB2,
SERPINE2, SLA, SLAIN2, SLAMF1, SLC14A1, SLC22A23, SLC6A4, SLPI, SMDT1, SMIM14, SMIM3, SNCA, SPCS3, SPRY1, SQLE, SRP19, STX11, STX7, SYT13, TACC1, TAL1, TALDO1, TBXAS1, TCEAL8, TEC,
TGFB1, TGFB1I1, THBS1, TIMP3, TMEM14C, TMEM208, TMEM40, TMEM9B, TMSB10, TPM1, TPM4, TRAPPC2, TREML1, TSPAN14, TTR, TUBA1A, TUBA1C, TUBA4A, TUBB1, TUBB2A, TUBB3, TUBGCP2, UBASH3B, UBE2O, UBE2V1,
UNC119, USO1, VCL, VCP, VIM, VWF, WBP2, WDR1, WIPF1, XPNPEP1, YIF1B, YWHAH, YWHAZ, ZFAND5, ZFP36, ZYX
